ERN2
Homo sapiens, Harmonizome dataset LINCS L1000 CMAP CRISPR Knockout Consensus Signatures

endoplasmic reticulum to nucleus signaling 2 (NCBI Entrez Gene Database, 10595)

Link: https://ncbi.nlm.nih.gov/gene/10595
Set type: gene perturbation
Association: gene-gene associations by differential expression of gene A following perturbation of gene B
Measurement: gene expression by L1000 assay

Increased expression (250):
SSBP2 NELL2 EIF1AY NFATC3 RPS4Y1 KDM5D S100A2 TFRC HLA-DQA1 ALDOA POLR2I USP7 MYBL2 ADO POU2AF1 LEF1 FGFR3 MOXD1 CSTA SPRED2 TAGLN2 CYP4B1 PRKAR2B UCHL1 FIS1
ALDH2 MAL SORD LTB PGD SYBU LY6D ID1 ADGRE5 CLTB DDX3Y GPI AURKB BIRC5 RAB25 DHRS3 CENPF CSGALNACT1 ETFB IFRD2 EIF4EBP1 CEBPA CDC42EP4 NPTX2 PRKCA
LIG1 ALB SIRT3 CAPNS1 AP2M1 UBE2E3 TWF2 ACOT7 GPC3 AP2S1 SLC30A9 TMEM45A TM7SF2 NHERF1 POLR2L HOXC6 CHI3L1 LTA4H TMT1A CD40 RUVBL1 PAFAH1B3 DCK CD1C ZBED5
ATP6V0E2 ILK FABP5 DHCR24 EIF3K STEAP3 INHBB HMGA1 RIOX2 KRT13 SRD5A1 PITX1 BEX3 KRT19 POLE2 CD151 LTBP1 C7 CETN2 CYP1B1 GPM6B BTG3 L1CAM VOPP1 DLGAP5
PER3 SMYD2 GYPC BEX4 FGF2 TADA2A COL1A2 SLPI CR2 EIF5 NTS STMN2 HOXB7 FLOT2 CEP15 TM4SF4 SCARB1 ANO10 SLC7A1 CALML3 JCHAIN EGR2 SPINK5 TLK1 EIF2AK2
FAM30A THAP9-AS1 TNC CBS ZC2HC1A HMBS RHCG SPOCK2 FDX1 EHBP1 CHIT1 OCRL TFDP1 THYN1 TFDP2 FBL BAG1 MGAT4B ALDOB HOXB6 AFP GATM ANP32B ATP6V0B IRF8
ARID4A TFPT SH3BGRL3 MBOAT7 TESC DDX11 SAXO6 KIF5C IDH2 FKBP5 FLNA SDC2 CCL22 S100B GPC1 PLK1 TACC3 PSMF1 AUTS2 MUC5AC WNT5A ALDH3B1 ATOX1 TCL1A HNRNPAB
SRSF6 F5 GPR183 OIP5 CSK CAD MRPS12 VAMP5 GET1 TMX4 SELENOP CNN2 KIF1B GNAI1 METTL18 NT5DC2 LORICRIN ARNT2 SELL OLFM1 DHCR7 PSMC3 TMEM204 PSMD8 LRRN3
DSP KRT16 TP53I3 RNASEH2A B3GNT1 ALDH5A1 LCK RAD54B NME4 CCR7 UNC119B HAL FCER2 RMI1 FGA PNKP CIB1 PBX3 ALDH3B2 MRPL23 TSPYL5 KRCC1 IL2RG TDP1 FBLN1
ASF1B DUSP9 KRT5 CIRBP PTPRZ1 SFRP1 CD48 DCTD ST6GALNAC2 BEX1 SMARCA1 CDCA4 GEMIN2 HLTF SPDL1 SORL1 SPRR1A SNCA NQO1 LEPR NLGN4X FST DEFB1 FHOD3 DBF4

Decreased expression (250):
MAP7, CX3CR1, S100A8, XIC, GATA6, CXCL2, PTPRD, CXCL1, RTN2, AKR1C3, HSPA1A, IFI27, ADCY9, AREG, CXCL3, RNASE1, TNNT1, WASL, VEGFA, KLHL41, AMIGO2, CXCL8, PROM1, APOD, ACTA1,
CKM, KRAS, SPOCK1, HSPB1, PDLIM3, PLA2G2A, LDB3, FNDC3B, ZNF91, VCAM1, TNFRSF10B, FHL1, MYL1, SMPDL3A, TSPAN12, IFI6, TTN, AMACR, EFR3A, CCNA2, CHN2, CXCL10, TGFBR3, PCK1, GUCY1A1,
ENPEP, PROCR, CRYAB, TMEM176B, SMURF2, ATF5, KHDRBS3, ADAMTS5, EFNB2, EFHD1, MYBPC1, TIMP3, NOTCH2NLA, DAB2, PTGER4, GUCY1B1, RHOBTB1, MBL2, BASP1, ALDH1A1, KLHL24, AGAP1, ALDH8A1, SAMD4A, C1QB,
ARMCX3, MTUS1, PLPP1, MYLIP, MTCL1, DDAH1, TNFAIP6, IL32, FCGR3B, SPARCL1, SMPX, LIPG, ABCB1, NFAT5, BBOX1, SERPINB2, AQP1, TNNC2, SYNE1, TNNI1, ENO3, CXCL14, HSPB8, MXRA7, SLC27A2,
PDGFD, SGK1, SEPTIN4, DIPK1A, DYNLL1, ADGRF5, OGT, SAT1, HOPX, CASP10, CAV1, CXCL6, RAPGEF5, BBX, SCUBE2, TIMM22, MYOZ2, CCND2, RHOB, PLIN2, PLAAT4, PHACTR2, ADIRF, SMAD7, MYOF,
SLC38A1, MYL2, KCNJ2, TSC22D2, ZNF721, KBTBD11, DNAJA3, TSPAN7, NECTIN3, MYH2, PTHLH, GPX2, GNA11, KLF2, ADAMTS1, CSRP3, PLAAT3, HMOX1, BAMBI, OAT, FN1, PLOD2, TPM3, RYBP, RBPMS,
BCHE, AMH, MT1E, ABCA8, GALNT1, MYH3, ARHGAP32, EREG, GZMA, RGS5, NAV3, MAPK13, GNLY, SPAG9, MYL11, GPRC5A, CAPN3, SNAI2, MB, ZBTB38, NKG7, PTGDR, IL6, ACTN2, THBS1,
SMC1A, PSD3, LYN, CLDN7, COL4A5, PLK2, UGDH, ACKR3, ZBED2, PNMA2, AMOTL2, MYBPC2, SULF1, BIN1, GLUD1, NEAT1, KLF4, HOMER3, SCN3A, WDR7, SELE, MN1, S100A9, GOLGA8H, CD69,
MCAM, CXCL11, SLC2A6, CA3, ASPA, RGS16, PARM1, PTGS2, ATP2A1, PGF, KLK6, ENC1, ECM1, VPS13B, CILP, SOX4, CEBPB, PDLIM5, SUPV3L1, TOX3, LDHB, TYMS, OSBPL1A, LOXL2, SPTBN1,
PRTN3, MYOT, LRRC17, UGT2A3, ENTPD4, NFIB, TJP2, ATP11B, GPRC5B, KCNJ15, LGR5, TMEM184B, TMEM47, PLAT, CPM, USP9X, PLAU, CCN2, RAB40B, XPO7, TFEC, ASS1, DCTN6, NRCAM, ANTXR1
